Set: Ribociclib_Hs 766T
Species: Homo sapiens
Database: Harmonizome dataset Tahoe Therapeutics Tahoe 100M Perturbation Atlas
Description: Ribociclib perturbation in Hs 766T cell line (Tahoe Therapeutics)
Set type: drug perturbation
Association: gene-drug perturbation associations by differential expression of gene following drug perturbation
Measurement: gene expression by RNA-seq

Increased expression (100):
CD55, IL1RAPL1, TIMP3, DPYD, HSPA5, ST3GAL6, PHLDB2, FOXP1, TPT1, OSMR, ITGA2, RIN2, IGF2, SMYD3, HSD17B2, RPS24, AOPEP, EFNA5, RABGAP1L, AHNAK, HMGA2, MECOM, EPB41L1, PRELID2, ANKRD10,
DDX60L, SLC35F3, IMMP2L, C4BPB, PDE4D, MTSS1, CDK6, NEK7, BMAL2, ARL6IP1, DCBLD2, PTPN13, NBEAL1, UBE2V1, NRG1, DOCK5, CNTNAP3, CALM2, MBD5, EXOC6B, PLAT, BCAR3, NRIP1, FRMD5, EHBP1,
PDGFB, TM4SF1, ASPH, RPL26, NF1, TPTEP2-CSNK1E, ITGBL1, CAPN2, ITFG1, RAD51B, CDH11, KLF5, PALLD, ZMYND8, SOX7, NFIA, THSD4, OXR1, SLC45A4, MTAP, TMSB4X, DLG1, SBF2, ARFGEF2, FAF1,
IER3, NRCAM, HIVEP3, CDK13, PARP4, GNAQ, FUT8, AP3B1, USP34, ANO1, ARFGEF1, CDC42BPA, NIPBL, PAN3, TNS3, ANKIB1, IFI16, DHRS3, ABI3BP, SLC38A2, NDE1, TBC1D5, CAVIN1, RPS21, EIF4G3

Decreased expression (100):
LDHA, NDRG1, APLP2, MYH9, MSN, GAPDH, RPL3, CLU, ENO1, ANXA1, KRT17, FLNA, PLEC, TGM2, PLS3, FLNB, CANX, HSP90AB1, LOC112694756, MCL1, EZR, NFATC2, TPM3, FTH1, EEF2,
CPNE1, SQLE, YBX1, SLC2A1, PCBP2, POTEF, PKM, NCOR2, PPP1R15A, COPA, MORF4L2, GOLGA4, TAGLN2, UBC, DSTN, ARRDC3, EFHD2, ANXA2, KRT14, PPDPF, CALU, HDGF, HSP90B1, EGR1, TINAGL1,
ERO1A, VEGFA, SRRM2, MBNL2, ACBD3, SERPINE1, SLCO4A1, SET, POLR2A, HNRNPA1, P4HB, PDIA3, TNIP1, MAP4K4, HDLBP, RBPJ, ABL2, RBM39, RND3, PHLDA1, PCDH1, LMO7, SRP54, CD99, COPB1,
CSDE1, LAMA5, CD44, LRRFIP1, CYB5R3, SUCO, DPM1, SQSTM1, TFG, FOSB, RPL8, SDHA, SLK, UBA6, EEF1G, FOS, PDIA6, RIOK3, ESYT2, PGK1, WASF2, DIAPH1, YWHAQ, CALR, KDM6A
